Organism: Homo sapiens
Source: Harmonizome dataset Tahoe Therapeutics Tahoe 100M Perturbation Atlas
Set type: drug perturbation
Association: gene-drug perturbation associations by differential expression of gene following drug perturbation
Measurement: gene expression by RNA-seq

Increased expression (100):
- NDRG1 (N-myc downstream regulated 1)
- SDC4 (syndecan 4)
- ELL2 (elongation factor for RNA polymerase II 2)
- MSN (moesin)
- TSC22D2 (TSC22 domain family member 2)
- FHIP1A (FHF complex subunit HOOK interacting protein 1A)
- CTNNB1 (catenin beta 1)
- YWHAZ (tyrosine 3-monooxygenase/tryptophan 5-monooxygenase activation protein zeta)
- NFKB1 (nuclear factor kappa B subunit 1)
- UBA6 (ubiquitin like modifier activating enzyme 6)
- RBM25 (RNA binding motif protein 25)
- MAP4K5 (mitogen-activated protein kinase kinase kinase kinase 5)
- RNF145 (ring finger protein 145)
- ERO1A (endoplasmic reticulum oxidoreductase 1 alpha)
- FTL (ferritin light chain)
- RASA2 (RAS p21 protein activator 2)
- TMSB10 (thymosin beta 10)
- HMGA1 (high mobility group AT-hook 1)
- USP3 (ubiquitin specific peptidase 3)
- FXR1 (FMR1 autosomal homolog 1)
- DTNA (dystrobrevin alpha)
- RICTOR (RPTOR independent companion of MTOR complex 2)
- KDM6A (lysine demethylase 6A)
- MAP4K4 (mitogen-activated protein kinase kinase kinase kinase 4)
- NPTN (neuroplastin)
- ZNF292 (zinc finger protein 292)
- LAMB3 (laminin subunit beta 3)
- LYN (LYN proto-oncogene, Src family tyrosine kinase)
- FAM13A (family with sequence similarity 13 member A)
- PRRC2C (proline rich coiled-coil 2C)
- UGCG (UDP-glucose ceramide glucosyltransferase)
- B4GALT5 (beta-1,4-galactosyltransferase 5)
- JUP (junction plakoglobin)
- IFI27 (interferon alpha inducible protein 27)
- KMT2E (lysine methyltransferase 2E (inactive))
- PTK2 (protein tyrosine kinase 2)
- TBL1XR1 (TBL1X/Y related 1)
- DUSP10 (dual specificity phosphatase 10)
- DHX15 (DEAH-box helicase 15)
- MAL2 (mal, T cell differentiation protein 2)
- TPD52 (tumor protein D52)
- CCNL1 (cyclin L1)
- UBE2E2 (ubiquitin conjugating enzyme E2 E2)
- GPCPD1 (glycerophosphocholine phosphodiesterase 1)
- POTEF (POTE ankyrin domain family member F)
- SNX9 (sorting nexin 9)
- TFG (trafficking from ER to golgi regulator)
- UBE2E1 (ubiquitin conjugating enzyme E2 E1)
- PUM1 (pumilio RNA binding family member 1)
- HSPA8 (heat shock protein family A (Hsp70) member 8)
- PCBP2 (poly(rC) binding protein 2)
- HNRNPA1 (heterogeneous nuclear ribonucleoprotein A1)
- CDC73 (cell division cycle 73)
- MYH9 (myosin heavy chain 9)
- SREK1 (splicing regulatory glutamic acid and lysine rich protein 1)
- HIF1A (hypoxia inducible factor 1 subunit alpha)
- DHX9 (DExH-box helicase 9)
- EPS8 (EGFR pathway substrate 8, signaling adaptor)
- MYO5B (myosin VB)
- HELZ (helicase with zinc finger)
- PABPC1 (poly(A) binding protein cytoplasmic 1)
- HIVEP2 (HIVEP zinc finger 2)
- ADAM9 (ADAM metallopeptidase domain 9)
- RNASE3 (ribonuclease A family member 3)
- RYBP (RING1 and YY1 binding protein)
- EZR (ezrin)
- ATP11B (ATPase phospholipid transporting 11B (putative))
- TRA2B (transformer 2 beta homolog)
- WAC (WW domain containing adaptor with coiled-coil)
- ATP13A3 (ATPase 13A3)
- AFDN (afadin, adherens junction formation factor)
- SLC2A1 (solute carrier family 2 member 1)
- MYO10 (myosin X)
- TJP2 (tight junction protein 2)
- RLF (RLF zinc finger)
- MTMR3 (myotubularin related protein 3)
- MEF2A (myocyte enhancer factor 2A)
- TPM3 (tropomyosin 3)
- PAWR (pro-apoptotic WT1 regulator)
- CELF1 (CUGBP Elav-like family member 1)
- SLMAP (sarcolemma associated protein)
- PARP8 (poly(ADP-ribose) polymerase family member 8)
- LRRFIP2 (LRR binding FLII interacting protein 2)
- CLINT1 (clathrin interactor 1)
- FAM3C (FAM3 metabolism regulating signaling molecule C)
- PPP2R2A (protein phosphatase 2 regulatory subunit Balpha)
- CHD1 (chromodomain helicase DNA binding protein 1)
- VEZT (vezatin, adherens junctions transmembrane protein)
- CORO1C (coronin 1C)
- NFKBIA (NFKB inhibitor alpha)
- NR3C1 (nuclear receptor subfamily 3 group C member 1)
- DYRK1A (dual specificity tyrosine phosphorylation regulated kinase 1A)
- PPARD (peroxisome proliferator activated receptor delta)
- SPAG9 (sperm associated antigen 9)
- GRB10 (growth factor receptor bound protein 10)
- CDK17 (cyclin dependent kinase 17)
- ANXA5 (annexin A5)
- SF1 (splicing factor 1)
- SRPK2 (SRSF protein kinase 2)
- GPBP1 (GC-rich promoter binding protein 1)

Decreased expression (100):
- SAMD4A (sterile alpha motif domain containing 4A)
- EFNA5 (ephrin A5)
- LIMCH1 (LIM and calponin homology domains 1)
- LPP (LIM domain containing preferred translocation partner in lipoma)
- ACTG1 (actin gamma 1)
- ZSWIM6 (zinc finger SWIM-type containing 6)
- HSP90B1 (heat shock protein 90 beta family member 1)
- IGFBP3 (insulin like growth factor binding protein 3)
- EXT1 (exostosin glycosyltransferase 1)
- FN1 (fibronectin 1)
- ERRFI1 (ERBB receptor feedback inhibitor 1)
- FNIP1 (folliculin interacting protein 1)
- GBE1 (1,4-alpha-glucan branching enzyme 1)
- HSPA5 (heat shock protein family A (Hsp70) member 5)
- INTS6 (integrator complex subunit 6)
- ATP1B1 (ATPase Na+/K+ transporting subunit beta 1)
- VCL (vinculin)
- LMO7 (LIM domain 7)
- ARF1 (ARF GTPase 1)
- FBXO32 (F-box protein 32)
- PLOD2 (procollagen-lysine,2-oxoglutarate 5-dioxygenase 2)
- BZW1 (basic leucine zipper and W2 domains 1)
- ARHGAP20 (Rho GTPase activating protein 20)
- ITGA2 (integrin subunit alpha 2)
- F3 (coagulation factor III, tissue factor)
- SLC5A3 (solute carrier family 5 member 3)
- FBXO34 (F-box protein 34)
- AHNAK2 (AHNAK nucleoprotein 2)
- GNAS (GNAS complex locus)
- CANX (calnexin)
- RAI14 (retinoic acid induced 14)
- NAV2 (neuron navigator 2)
- P4HA1 (prolyl 4-hydroxylase subunit alpha 1)
- TTC3 (tetratricopeptide repeat domain 3)
- TPM4 (tropomyosin 4)
- ALCAM (activated leukocyte cell adhesion molecule)
- ARL6IP1 (ARL6 interacting reticulophagy regulator 1)
- CCND1 (cyclin D1)
- MYO1E (myosin IE)
- AGAP1 (ArfGAP with GTPase domain, ankyrin repeat and PH domain 1)
- GAPDH (glyceraldehyde-3-phosphate dehydrogenase)
- SOX4 (SRY-box transcription factor 4)
- PDLIM5 (PDZ and LIM domain 5)
- ARHGAP5 (Rho GTPase activating protein 5)
- RPS29 (ribosomal protein S29)
- EIF1 (eukaryotic translation initiation factor 1)
- CEP350 (centrosomal protein 350)
- ATP11A (ATPase phospholipid transporting 11A)
- ITCH (itchy E3 ubiquitin protein ligase)
- AP3B1 (adaptor related protein complex 3 subunit beta 1)
- ARF4 (ARF GTPase 4)
- TMSB4X (thymosin beta 4 X-linked)
- RPS23 (ribosomal protein S23)
- LDHA (lactate dehydrogenase A)
- LOXL2 (lysyl oxidase like 2)
- ENO1 (enolase 1)
- RPS27A (ribosomal protein S27a)
- DDX60 (DExD/H-box helicase 60)
- PATJ (PATJ crumbs cell polarity complex component)
- SLC38A1 (solute carrier family 38 member 1)
- HDLBP (high density lipoprotein binding protein)
- DYNC1H1 (dynein cytoplasmic 1 heavy chain 1)
- WSB1 (WD repeat and SOCS box containing 1)
- ISG15 (ISG15 ubiquitin like modifier)
- MAP3K13 (mitogen-activated protein kinase kinase kinase 13)
- CASK (calcium/calmodulin dependent serine protein kinase)
- RIGI (RNA sensor RIG-I)
- PARP14 (poly(ADP-ribose) polymerase family member 14)
- UBAP1 (ubiquitin associated protein 1)
- GFPT1 (glutamine--fructose-6-phosphate transaminase 1)
- SACK1A (scaffolding CK1 anchoring protein A)
- TANC2 (tetratricopeptide repeat, ankyrin repeat and coiled-coil containing 2)
- FAM114A1 (family with sequence similarity 114 member A1)
- ZBTB20 (zinc finger and BTB domain containing 20)
- SH3KBP1 (SH3 domain containing kinase binding protein 1)
- SCD (stearoyl-CoA desaturase)
- CAVIN1 (caveolae associated protein 1)
- RPS3 (ribosomal protein S3)
- HERC4 (HECT and RLD domain containing E3 ubiquitin protein ligase 4)
- MAP4 (microtubule associated protein 4)
- COPB1 (coat protein complex I subunit beta 1)
- EPCAM (epithelial cell adhesion molecule)
- DPYSL2 (dihydropyrimidinase like 2)
- MRPS6 (mitochondrial ribosomal protein S6)
- AHNAK (AHNAK nucleoprotein)
- SPDYA (speedy/RINGO cell cycle regulator family member A)
- RPS27 (ribosomal protein S27)
- RNF213 (ring finger protein 213)
- SKAP2 (src kinase associated phosphoprotein 2)
- ANTXR2 (ANTXR cell adhesion molecule 2)
- KAT6B (lysine acetyltransferase 6B)
- GOLGB1 (golgin B1)
- PHF3 (PHD finger protein 3)
- FBXL2 (F-box and leucine rich repeat protein 2)
- PTMA (prothymosin alpha)
- CUX1 (cut like homeobox 1)
- PALLD (palladin, cytoskeletal associated protein)
- LAMC2 (laminin subunit gamma 2)
- RPS13 (ribosomal protein S13)
- SEC31A (SEC31 homolog A, COPII component)

Gene set: Capivasertib_NCI-H2347
Capivasertib perturbation in NCI-H2347 cell line (Tahoe Therapeutics)
